Gene set: PAK4 knockdown 96h HCC515
Species: Homo sapiens
Database: Enrichr library L1000 Kinase and GPCR Perturbations
Set type: genes differentially expressed after knockdown, knockout, mutation or overexpression of the named gene
Resource: https://clue.io/

Up-regulated or higher (300):
GABPA, NOC4L, EXO5, SIRT4, GNAI1, CPLX2, GNAT3, RRH, PKLR, CEP152, TFIP11, PCDHA5, GEMIN4, RBFA, NACA, FAABTP, KEAP1, KNL1, EN2, PTH, EPB41L5, COX10, CCDC40, CDS1, LOC100131298,
APOE, DHX8, AP4E1, ZNF549, PSEN2, HYDIN, SCAND2P, FOXO3, TCP11, PHTF2, FAM66D, MLXIP, UNC45A, NSUN7, ABCF2, RPA1, MFSD6, GRK4, RYR2, FRMD4B, SAMD4A, SSX7, RNFT1, MRPS14, LYZL6,
LRRC14, CTAGE1, SEMA4F, LOC100128640, NF1, FAM182B, SLC16A8, IGH, AP5Z1, BLCAP, LINC01565, RPA4, ZNF280A, CDH20, PDX1, SLC25A16, UMPS, RPL10, KIDINS220, TAF6L, ULBP1, BTG4, GNB5, EDRF1, XRCC6,
LINC00115, KAT2A, SLC15A1, DNPEP, CACNA1E, ABCC9, METTL16, CSTF1, SCRN3, DHX57, FGFR2, NELFCD, TAAR2, H2AC15, TBCD, SLC2A11, PPEF2, GPR31, MCM3AP, GDNF, AOC2, POLR1F, GSTCD, LINC00837, CNOT4,
EZH1, IDI2-AS1, ZNF248, IFNA10, CACNA1G, SH2B1, INSL6, TOP3B, NPAT, WSCD2, CHRNA6, SCIN, REPS1, NTN3, WDR4, CYTH3, DYM, UBR4, PIK3CG, LOC100130741, LTB4R, TMEM143, RGSL1, FAM186A, IFNA16,
TTTY2, PPIEL, MYEF2, COL4A1, MTNAP1, DLGAP2, FAM182A, TIMM22, CR1, OR7E156P, GOLGA6A, SCTR, PHF20L1, IMPG2, SCLY, VEZT, RNF185, MKRN3, ADGB, MEFV, COQ8A, LRRC37BP1, FRAS1, KCNQ4, RPS6KC1,
ZNF816, LIG3, ERCC3, DOCK9, APMAP, KANK1, LIMD1, UNC5C, PI15, RPGRIP1, LCT, LOC647070, RBM12B-AS1, CCDC144A, GRIP1, GRM6, THOC5, CUL3, FAM215A, ZNF695, CYLC1, RASGRF1, LINC00328, CLCN5, IFNA6,
DELE1, POM121L9P, AMELY, CCNT2, ZNF552, ASCL2, MBD4, LOC440792, DIDO1, NR2C1, PKNOX2, SH2D3C, PSME4, ZNF839, DGKE, EED, SOX30, NPAS3, FOXD2, NOS2, FASTKD4, CLOCK, DCTN1, IFNA21, ZBTB6,
MORC1, DNAJA3, RANBP2, MMP11, TEX15, ANKRD40CL, ADRA1A, ZNF133, PALB2, CBLN1, ADAMTS20, PKDREJ, POLR1HASP, HIPK3, TAF4, USH2A, SRC, KRT18, PAPOLG, CACNB2, PRPS1L1, XYLB, OPRD1, SPN, CDK5RAP1,
FAM224A, USP7, SMPD2, DGCR5, ADAM5, LAMA1, MOCS3, BCL9, ZNF407, TTC22, TAS2R14, SLC19A1, MED8, URB1, GABRA6, ITSN1, SOX14, TTC31, CEP250, LINC00472, RBM5, NKX2-5, PRO2012, ANKRD26, FGF3,
TAS2R8, STAG3L4, LRIT1, IL5RA, KIF25, FLT4, DRD3, GAN, TUT4, TYRO3, RPS2P45, KPNA5, KLRA1P, GAGE1, RPS13, RAB3GAP1, DKFZP434A062, CYLC2, RPLP2, NR2F6, PRO2964, SNRNP200, VENTXP1, ZBTB33, PARP1,
KLRC4, DSTYK, TRGV5, GALK1, NDUFAF7, EXOG, PRMT8, USP34, RASAL2, CARF, C2orf42, HOXA2, WDR59, PRKD2, ATXN8OS, SPTLC3, FRK, HLA-DOA, USP49, RGS7, TIA1, SUPT7L, URGCP, CFAP44, GJA5

Down-regulated or lower (300):
ABCB11, ACKR2, ACR, ADAM19, ADAMTS13, AMN, ANGPT4, ANXA2P1, ANXA2P3, APC2, APOOL, ARHGAP33, ARL3, ARMCX4, ARSD, ASCL3, ASIC4, ASIP, ASMT, ATF7, ATOSB, AVPR2, B4GALNT1, BCL2, BEAN1,
BICDL1, BICRA, BRD7P3, BRF1, BTF3, BTN2A3P, C10orf95, C13ORF41, C14ORF56, C14orf93, CACNG4, CACNG5, CALCR, CARD14, CASR, CD7, CDKL5, CEMP1, CFAP410, CGGBP1, CHAT, CHRNE, CLCN1, CLCNKB, CMKLR1,
CMKLR2, CNTN2, CREB3L1, CROCC, CRYGA, CRYGB, CRYGD, CSNK1E, CST8, CYP2A13, CYP2A7P1, CYP4F12, CYRIB, DCAF4, DENND6B, DHRS7, DLGAP1, DLGAP4, DLX6, DNAH2, DNAJC16, DOCK5, DOHH, DPF3, DRP2,
DUS4L, DYRK1B, EDA, EFCAB11, EHMT1, EIF4EBP2, EMX1, ENOPH1, ESRRA, FAM110D, FGF16, FGF22, FKBPL, FMNL1, FMO6P, FOXH1, FOXL1, FOXN1, FOXP3, FZD8, GABRG3, GABRR2, GAL3ST4, GBX1, GCNT4,
GGPS1, GIPR, GIT1, GJD2, GLP1R, GMEB1, GOLGA2P5, GOLGA5, GOLT1B, GP9, GPR137, GPR37L1, GPR4, GPR45, GPR50, GRIP2, H1-6, H3-4, HAS1, HCG4B, HERC3, HES2, HTR1A, HTR5A, HTR6,
HTR7, IHH, IKZF4, IL11, IL19, INKA2, INO80D, INSRR, IRF4, KCNB2, KCNC3, KCNJ9, KCNQ3, KIAA0509, KIAA0586, KIF2A, KIR2DL1, KLHL35, KREMEN2, KRT19P2, KRT33B, KRT35, KRT37, KRT83, KRT84,
KRTAP1-1, KRTAP5-9, KSR1, LGALS13, LIMK1, LINC01711, LINC03124, LOC100131532, LOC400084, LOC57399, LOC729164, LRRC40, LRRC75B, MAFK, MAML3, MAP1A, MAT1A, MATR3, MC1R, MCPH1, MPL, MPP2, MRPS12, MRTFA, MTHFR,
MTNR1B, MUC8, MYBPC3, MYCNOS, NDUFAF5, NECTIN1, NEU2, NKAIN1, NKX6-1, NOP16, NOS1, NPFFR1, NPHS2, NPY2R, NR6A1, NRF1, NUP188, NUP54, OCLM, OGA, OPRL1, OR11A1, OR1F2P, OR2H1, OR2H2,
OR3A3, OSBP, OVOL2, OXT, PAFAH1B2, PAK4, PAX1, PCDH1, PCYT1B, PDGFB, PDZD7, PHF8, PIK3C3, PLA2G3, PLAAT2, PLCB2, PLEKHM1, PNPLA2, POLG, POLL, POU3F1, POU6F1, PPIP5K1, PRKN, PRX,
PSG11, PSPN, PVT1, PYGO1, RAD51, RAP1B, RASSF9, RCVRN, RDH8, REG1CP, RHBG, RHO, RPAP1, RPL39, RPL7, RPL9, RPS17, RPS20, RPS23, RPS3A, RPS4X, RPSA, RREB1, SAA3P, SARS1,
SCN10A, SCNN1D, SEMA3B, SENP5, SERGEF, SHB, SIPA1L3, SIRT2, SLC12A4, SLC19A4P, SLC22A14, SLC22A6, SLC29A3, SLC35F2, SLC66A1, SLIT3, SMAD9, SOX15, SP3P, SPIN2A, ST3GAL4, SYP, SYT12, TACR1, TBX2,
TBX6, TCL6, TFDP3, TMPRSS5, TNR, TP53AIP1, TP53BP1, TP53TG5, TRAPPC14, TSPY1, TTC12, U2AF2, UBAP2L, USO1, VAC14, VASP, XRCC4, YIF1B, YIPF6, ZBTB14, ZFP30, ZFP64, ZNF142, ZNF335, ZSCAN2
